# Pirenoxine

Organism: Homo sapiens
Source: Enrichr library LINCS L1000 Chem Pert Consensus Sigs
Set type: genes differentially expressed after treatment with a drug or compound
Resource: https://maayanlab.cloud/sigcom-lincs/#/Download

Up-regulated or higher (247):
WWC2, TBC1D4, PLBD1, PKM, SRGN, RASSF2, CST4, SERPINE2, KCNN4, NAT1, ALDH1A1, ST3GAL6, ZNF652, GK, PSMA7, S100A9, PCLAF, SPTBN1, LRP8, SERINC5, CHST15, KCTD12, SLC2A1, CASP2, COXFA4,
KRT14, CHL1, LEF1, C9, SMC1A, CA2, ADH1C, PLPBP, GGH, SRPRA, YTHDF1, TRIM22, TCN1, TOB1, AHR, AP1S2, FSCN1, COMT, CCNB1, GALNT6, LXN, VCAN, ITGB1BP1, RARRES1, TNC,
SPRY2, ZNF264, ZWINT, GPX2, PELI1, SNRPG, CYTL1, DUSP6, SORL1, L1CAM, MPO, GSS, BICC1, ITPRID2, MYLK, TLR4, NT5E, RELN, SLC20A1, VEGFC, FABP1, AGR2, YWHAB, SFRP1, FAM171A1,
ADIRF, GNAI1, MCAM, PCNA, VDAC1, GRHPR, GAPDH, KRT20, ASXL2, CDC42EP3, DHFR, ERAP1, DPYD, SPP1, WDR43, VIPR1, CNOT4, DMBT1, OPHN1, TRIM29, CST3, ERGIC3, PRNP, GSTP1, MAB21L2,
FBXL12, FERMT1, DCPS, CHST11, PSMB9, CHST2, KRT23, TRAF5, MNDA, PSMB4, ELF1, SLC22A5, MFAP3L, PRPF4, RRM2, FN1, SERPINA1, MICALL1, S100A2, AUTS2, STEAP3, ARNT2, S100A8, PDLIM4, GLTP,
NCF2, SOX9, NAAA, SCAND1, ERLIN2, TTPAL, LYZ, SLC25A37, RNF111, TFF1, RUNX1, HSPA8, ZEB2, DEFA5, TNFRSF10B, STOM, WSB2, AKR1C3, TRMT5, RCN1, PAQR4, PIP, ZBTB18, CD200, NOP56,
STT3A, FLRT3, HBD, TSPAN8, SACS, CNN2, SGK1, ITGA6, MN1, CRYBG1, EDNRB, DMD, EIF2S3, IFI16, SLC25A6, MSANTD2, TIAM1, SLC38A4, MAF, OSBPL10, SOX10, KRT17, PFAS, ZMAT3, CSGALNACT1,
USP6NL, FCGR2A, ANXA3, IFRD2, SECISBP2L, ABCC1, KIF16B, EPHB2, GMDS, HGF, RCN2, TMT1A, HK2, RIN2, BASP1, TYMS, ERAP2, FKBP14, NOTCH2, PSMB8, METRN, HBB, TFF3, LAMB1, NRN1,
JADE1, ZNF91, PUDP, MAMLD1, ANPEP, LIPG, SLC25A46, TSC22D2, SLC26A2, PRPS2, ASPA, WIF1, ST3GAL5, NTS, BAZ1A, TSPAN5, ARHGAP25, IRF2, ADORA2B, ENPP1, CD40, ATP1A1, PLAT, SFN, CRK,
PIP5K1B, CTSS, CAPN3, SQOR, S100A12, NOTCH2NLA, TGFBR2, DNAJA3, FPR1, PLEK2, CSTA, GOLIM4, CEP170, TOB2, CYP4B1, TGFBI, MKNK2, CEACAM6, SERPINB5, RAB14, ZKSCAN1, ALCAM

Down-regulated or lower (248):
FAM117A, OSR2, NEK11, IFIT1, CEP70, DNAJC12, DPT, HDAC9, CXCL13, TMEM176A, STK26, RRP12, GSE1, ARID5B, SINHCAF, TM7SF2, PTP4A3, ITM2C, GAL, RADX, FABP7, CCL5, AAMDC, HACD3, VTCN1,
KRT1, TPTE, KLHDC3, LY6D, SPINK1, RASGRP1, ASPN, IFITM1, RAB25, TNNT1, CCN2, TIMP3, FXYD6, CHAC1, ELF3, ASCL1, EMP1, LSP1, KDM5D, CTSV, EPCAM, BAG2, C3, NBEAL2, MMP7,
PLAAT3, TTC39A, C1S, TMEM135, OGA, APOE, SHTN1, TGFBR3, GPC1, ISG15, SCUBE2, NEK2, HOPX, DDX3Y, USP18, SLN, CD44, CHST12, NOVA1, PCSK1, FBLN5, NEDD9, KLK13, CREM, CCL20,
SFRP4, SPAG1, ANGPTL2, NRIP3, CD2, MYO6, CYP46A1, EFNA1, COL1A2, TMEM38B, PRKAR2B, PDGFRL, PGGHG, TAF15, CHMP4A, DDR2, WDR45B, CKB, HILPDA, FGB, CXCL3, ACTN2, E2F2, AZIN1, PTX3,
JUND, MEAF6, ZDHHC11, STC2, CGA, REC8, PFKL, NRCAM, HLA-DQA1, PPP1R13B, GLUL, CTSZ, A2M, NFATC4, MMP11, NR0B1, LSR, SLC24A3, CCN3, XCL1, GNLY, SERPING1, LLGL2, MLF1, PDE9A,
FGF9, PEG10, RORA, DEPP1, PBXIP1, SLC25A1, CTSK, SERPINB2, COL6A2, P4HB, CD34, TPSB2, BEX4, ASNS, NHERF1, IL3RA, SLC47A1, ACADM, YBX3, DUSP5, RIMBP2, UBR7, RHOB, FGG, CPE,
CA9, EPHA4, DLD, KIAA0753, TMEM45A, SERPINA5, CAP2, MSX1, THBS4, PLVAP, KLF6, TNNC1, IRF7, PDZK1IP1, GAB2, BHLHE41, ACTA1, RANBP9, C1R, SCEL, IL32, ANGPTL4, CRABP2, NCAM1, MXRA5,
SOX17, EIF1AY, CD8A, MXRA7, MAOB, ALDH2, CKM, PAMR1, JMJD6, FAM110B, CHGA, VLDLR, MEIS2, SCG2, MDK, TACC2, ACTC1, FLG, SNX4, ATP2B4, PHYH, SULT1C2, SOD2, KRT19, ESRP2,
COQ8A, BEX1, HPSE, MRPL12, RPS4Y1, TNNC2, NPTX2, TSPAN12, MT3, MUC16, SERPINF1, DSP, TAGLN2, JUN, PTTG1IP, CTNND1, CAMK2N1, NYNRIN, NELL2, FGA, SIRT3, SPOCK2, IGFBP5, SULF1, SLC25A14,
SPON2, NAMPT, ATF3, BAD, ID4, NR3C1, VCAM1, AMDHD2, TMOD1, UCHL1, ESRP1, JAG2, MCOLN1, TCEAL9, MUC4, TPSAB1, DLK1, CXCL14, RRS1, GABRP, IFT122, INSR, CXCL2
